Set: Il-2 Cd25 Long-Acting Selectively GSE113951 1
Species: Mus musculus
Database: Enrichr library RNAseq Automatic GEO Signatures Mouse
Study: GSE113951
Set type: genes differentially expressed between conditions of a GEO RNA-seq study

Up-regulated or higher (250):
Psmb9, Mov10, Dtx3l, Kntc1, E2f8, Trgv2, Depdc1b, Cdca2, Hmmr, Kif4, H4c12, Cdk6, Mcm5, Ndc80, Polq, Slc39a6, Iigp1, Ect2, Cdc20, Paqr4, Kif20a, Rtp4, Cdc45, Cbx5, Lgals3bp,
Gpld1, Lrr1, Foxm1, Lmnb1, Ass1, Gpsm2, Atp10a, Igtp, Rrm2, Pim1, Blmh, Tmpo, Cgas, Slbp, H3c15, Dtl, Gbp7, Cdca8, Hells, Cep55, Socs1, Tcf19, Oas1a, Ly6a, Rad54b,
Oas3, Parp12, Brip1, Gbp2, Atp2b4, H3c13, Ccr5, Mis18bp1, Adap1, Chaf1a, Trip13, Plxdc1, Parp9, Melk, Kif14, Ska1, Socs2, Ezh2, Ncaph, Cdkn1a, Aspm, Tpx2, Septin11, Smc2, Gzmb,
Tagln2, Gapdh, Bard1, Bub1, Incenp, Glipr2, Sack1d, Tfdp1, Arhgap11a, Mybl1, Furin, Trp53i11, Pold1, Knstrn, Nhsl2, Neurl1b, Nek2, Ncapg, Ccr4, Gbp6, Cip2a, Fkbp5, Mki67, Lamc1, Anxa6,
Vim, Ptpn9, Kif11, Mms22l, Asf1b, Ptpn13, Atad5, Zbp1, Mcm2, Itgb7, Dnmt1, Bst2, Wdr76, Dck, Il12rb1, Ifi27l2a, Niban2, Diaph3, Gna15, Rnf19b, F2r, Cenpa, Ckap2, Arpc4, Ccnf,
Neb, S100a6, Kif18b, Tacc3, Rbl1, Pclaf, Ccna2, Cenpe, Rad51ap1, Nectin1, Rom1, Hmgb2, Capn2, Prr11, Ndrg1, Bak1, Sec24a, Gtse1, Cemip2, Brca1, Anln, Esco2, Stmn1, Sgo1, Rap1gap2,
Actg1, Cenpb, Cdkn2c, H2bc12, Ca5b, Uhrf1, Knl1, Clspn, Gm12250, Cdca3, Tjp2, Ifngr1, Troap, Cenpf, Zfp367, Cish, Pola1, E2f1, Gadd45g, Zwilch, Elovl6, Cdc6, Anxa2, Fancd2, Wee1,
Socs3, Lig1, Cobll1, Dut, Prc1, Pole, Mcm3, Gas2l3, Rcsd1, Cks1b, Nsd2, Arl5a, E2f2, Lif, Dek, Rhoc, Kif23, Crmp1, Ywhah, Stil, Cit, Nabp1, Mcm6, Kif15, Dlgap5,
Lgals1, Ube2c, Osbpl3, Atad2, Kif22, Ticrr, Ifitm1, H2ax, Birc5, C1qtnf6, Il2ra, Hmgn2, Zdhhc2, Top2a, Dna2, Rad51, Racgap1, Rrm1, Cmpk2, Clcn5, Ywhae, Carhsp1, H2ac18, Espl1, Myo6,
Aurkb, Ppil1, Mthfd2, Pif1, Gbp2b, Acot7, Spag5, Ripk3, Nsl1, Slc43a3, Rad54l, Wars1, Ccnb2, Mtch1, Gbp3, Ncapg2, Cacna1i, H1f3, Sgo2a, Cdc25b, Bub1b, Kcnab2, Chtf18, Prim1, Iqgap2

Down-regulated or lower (250):
2410002F23Rik, 6430548M08Rik, Abca1, Abca9, Abcc1, Abcc3, Abcc5, AC109138.1, Actn1, Adcy6, Adgre4, Afap1, Agap1, Ajm1, Akap8l, Akr1b7, Aldh6a1, Apoc1, Apoe, Apol7e, Arhgap20, Arhgap39, Arrb1, Arrdc3, Axl,
Bach2, Baz2b, Bbs2, Bcl9, Boc, Cadm1, Capn3, Card6, Carns1, Cbarp, Ccr6, Cd14, Cd163, Cd83, Cfp, Chd6, Chst15, Clec1b, Col14a1, Cox6a2, Creg1, Csf1r, Cyp27a1, Cyth3, Dapk1,
Dcaf6, Dennd6b, Dgki, Dlg2, Dnajb2, Dock9, Dscam, Dse, Dstyk, Dyrk2, E130308A19Rik, Epb41l1, Epor, Fbxw10, Fgf2, Fhip1a, Fibcd1, Filip1l, Fmn1, Foxp1, Gabrr2, Galc, Gas6, Rgs16, Gm10406,
Gm10409, Gm18303, Gm2956, Gm2974, Gm3020, Gm3194, Gm3298, Gm3383, Gm3488, Gm3500, Gm3636, Gm3667, Gm3739, Gm3752, Gm7452, Gm8281, Gpd1, Gprasp1, Gprasp2, Gtf2ird1, Gucy1a1, Hdac9, Hmox1, Hpgds, Hs3st3b1,
Ifngr2, Ift80, Igf1, Igf1r, Il6ra, Inpp5f, Irf6, Itga9, Itgad, Itgb8, Jade2, Jmy, Jup, Kcna2, Kcnj10, Kcnj16, Kctd12, Kdm5b, Kdm6b, Klf7, Klhl24, Kmt2c, Lad1, Lpcat2, Lrp1,
Lrp6, Mafb, Mast4, Mdc1, Mdn1, Mertk, Metap1d, Mical3, Mitf, Mpeg1, Mrc1, Ms4a7, Mturn, Neurl3, Nod1, Noxa1, Npas4, Osgin1, P2ry12, Pacc1, Parp8, Patj, Pcnx1, Pde4dip, Pdgfb,
Pdxk, Peli2, Pgap1, Phf1, Pik3ip1, Pilra, Pip4k2a, Pira2, Pla2g7, Plagl1, Plxna1, Pou2f1, Pou2f2, Pou6f1, Ppfibp2, Pkd1, Prpf40b, Prxl2b, Ptger2, Ptgis, Ptprf, Ptprs, Pyroxd2, Qser1, Rab39a,
Ralgps1, Rasgef1b, Rel, Rhob, Rims3, Rnf130, Rwdd3, Ryr2, Sall2, Sash1, Sbsn, Scamp1, Sdc3, Sdc4, Sema6d, Spic, Sirpa, Slc11a1, Slc12a2, Slc16a5, Slc22a23, Slc28a2b, Slc30a1, Slc37a2, Slc40a1,
Slc44a1, Slc45a3, Slc7a10, Slc7a8, Slco2b1, Slpi, Smim10l2a, Smox, Sp6, St8sia1, St8sia6, Stard5, Susd4, Tbc1d9, Tcf7, Tcf7l2, Tdrp, Tenm4, Tgfbr3, Timd4, Tk2, Tlr8, Tmcc3, Tmem121b, Tmem86a,
Tnfsf13, Tnnt2, Tns3, Tom1l2, Trf, Trio, Tsc22d1, Ttc28, Ttc3, Uvssa, Vcam1, Vipr1, Vstm4, Wdfy3, Whrn, Wnt3, Zbtb4, Zeb2, Zfp28, Zfp318, Zfp36l1, Zfp827, Zfp90, Zhx2, Zscan26
